Organism: Homo sapiens
Source: Harmonizome dataset CMAP Signatures of Differentially Expressed Genes for Small Molecules
Set type: small molecule perturbation
Association: gene-small molecule associations by differential expression of gene following small molecule perturbation
Measurement: gene expression by microarray

Increased expression (99):
- KRIT1 (KRIT1 ankyrin repeat containing)
- TRAF6 (TNF receptor associated factor 6)
- ST8SIA5 (ST8 alpha-N-acetyl-neuraminide alpha-2,8-sialyltransferase 5)
- BICRAL (BICRA like chromatin remodeling complex associated protein)
- LSM5 (LSM5 homolog, U6 small nuclear RNA and mRNA degradation associated)
- VPS26C (VPS26 endosomal protein sorting factor C)
- ATP6V1D (ATPase H+ transporting V1 subunit D)
- CTNNBIP1 (catenin beta interacting protein 1)
- CDC73 (cell division cycle 73)
- LAMP1 (lysosome associated membrane protein 1)
- CX3CR1 (C-X3-C motif chemokine receptor 1)
- SOCS5 (suppressor of cytokine signaling 5)
- SP3 (Sp3 transcription factor)
- PIGZ (phosphatidylinositol glycan anchor biosynthesis class Z (Gwada blood group))
- PIGK (phosphatidylinositol glycan anchor biosynthesis class K)
- ATP2C1 (ATPase secretory pathway Ca2+ transporting 1)
- TIA1 (TIA1 cytotoxic granule associated RNA binding protein)
- RHPN1-AS1 (RHPN1 antisense RNA 1)
- LANCL1 (LanC like glutathione S-transferase 1)
- ATM (ATM serine/threonine kinase)
- BRAP (BRCA1 associated protein)
- PNRC1 (proline rich nuclear receptor coactivator 1)
- LGALS8 (galectin 8)
- GRK6 (G protein-coupled receptor kinase 6)
- TMED7 (transmembrane p24 trafficking protein 7)
- RETREG1 (reticulophagy regulator 1)
- CDHR2 (cadherin related family member 2)
- SLC22A4 (solute carrier family 22 member 4)
- FPR2 (formyl peptide receptor 2)
- IL1R2 (interleukin 1 receptor type 2)
- CBFA2T2 (CBFA2/RUNX1 partner transcriptional co-repressor 2)
- PPCS (phosphopantothenoylcysteine synthetase)
- MSH3 (mutS homolog 3)
- PPP1R16B (protein phosphatase 1 regulatory subunit 16B)
- LMNA (lamin A/C)
- ASMTL (acetylserotonin O-methyltransferase like)
- RDH11 (retinol dehydrogenase 11)
- TLCD3A (TLC domain containing 3A)
- PPM1B (protein phosphatase, Mg2+/Mn2+ dependent 1B)
- SMG5 (SMG5 nonsense mediated mRNA decay factor)
- ZNF268 (zinc finger protein 268)
- GIMAP5 (GTPase, IMAP family member 5)
- TSPYL2 (TSPY like 2)
- SRSF11 (serine and arginine rich splicing factor 11)
- MPPED1 (metallophosphoesterase domain containing 1)
- JMJD1C (jumonji domain containing 1C)
- ZNF747 (zinc finger protein 747)
- HIPK2 (homeodomain interacting protein kinase 2)
- AZI2 (5-azacytidine induced 2)
- RGS1 (regulator of G protein signaling 1)
- TXNRD2 (thioredoxin reductase 2)
- PIMREG (PICALM interacting mitotic regulator)
- CDKN1A (cyclin dependent kinase inhibitor 1A)
- BMPR1A (bone morphogenetic protein receptor type 1A)
- DAZAP2 (DAZ associated protein 2)
- PPP1CB (protein phosphatase 1 catalytic subunit beta)
- PRRC2C (proline rich coiled-coil 2C)
- RLIG1 (RNA 5'-phosphate and 3'-OH ligase 1)
- FEZ1 (fasciculation and elongation protein zeta 1)
- INPP5K (inositol polyphosphate-5-phosphatase K)
- PUS7L (pseudouridine synthase 7 like)
- RAB5C (RAB5C, member RAS oncogene family)
- MED13L (mediator complex subunit 13L)
- TEDC2 (tubulin epsilon and delta complex 2)
- FTH1P5 (ferritin heavy chain 1 pseudogene 5)
- TCF4 (transcription factor 4)
- PALS2 (protein associated with LIN7 2, MAGUK p55 family member)
- TRA (T cell receptor alpha locus)
- FER1L4 (fer-1 like family member 4 (pseudogene))
- ENG (endoglin)
- PHF7 (PHD finger protein 7)
- RANBP9 (RAN binding protein 9)
- ENPP2 (ectonucleotide pyrophosphatase/phosphodiesterase 2)
- KIR2DS1 (killer cell immunoglobulin like receptor, two Ig domains and short cytoplasmic tail 1)
- UBXN2B (UBX domain protein 2B)
- CCPG1 (cell cycle progression 1)
- H1-3 (H1.3 linker histone, cluster member)
- GIT2 (GIT ArfGAP 2)
- ANKRD12 (ankyrin repeat domain 12)
- SLC33A1 (solute carrier family 33 member 1)
- PLSCR1 (phospholipid scramblase 1)
- DYRK2 (dual specificity tyrosine phosphorylation regulated kinase 2)
- NDE1 (nudE neurodevelopment protein 1)
- ANKRA2 (ankyrin repeat family A member 2)
- TNPO3 (transportin 3)
- SUMO1 (small ubiquitin like modifier 1)
- IL13RA1 (interleukin 13 receptor subunit alpha 1)
- CD8B (CD8 subunit beta)
- IER3 (immediate early response 3)
- CLN8 (CLN8 transmembrane ER and ERGIC protein)
- LIN7C (lin-7 cell polarity scaffold C)
- FASTK (Fas activated serine/threonine kinase)
- PARG (poly(ADP-ribose) glycohydrolase)
- CD101 (CD101 molecule)
- AP5Z1 (adaptor related protein complex 5 subunit zeta 1)
- FBXO21 (F-box protein 21)
- ZC3H7A (zinc finger CCCH-type containing 7A)
- PDCD11 (programmed cell death 11)
- DERL2 (derlin 2)

Decreased expression (99):
A1CF ADAM15 ADAT1 ALPK1 ANXA6 APH1A ARHGAP4 ATAT1 BCL7B C8ORF60 CAMTA2 CAPN15 CCNP CDK2AP2 CEP170B CEP72 CHRNA2 CHRNB2 CHST2 CIC CPA2 DIP2A DPH2 DSN1 DYNC1H1
FAM114A1 FANCC FGF4 FURIN GATAD2A GIN1 GINS4 GRM6 GTF2IRD1 GUSBP3 H1-2 IDO1 IFI30 IFITM3 IL2RB IP6K1 IRAK4 IRF2BP1 KCTD3 KIAA0894 KIF3B LHFPL2 LMBR1L LRRC37A3 MAPK10
MAPKAP1 MDN1 MFSD11 MGAM MMS19 MPP3 MRM1 MTERF4 MUL1 NFE2 ORC2 ORC3 PARM1 PDIA3 PDLIM2 PDPR PHACTR4 PRRG4 RBBP5 RBMS3 RELB RNF125 RUFY2 SELP SEMA4D
SLC1A5 SLC25A22 SLC50A1 SLC7A5 SLC9A1 SNTA1 SPI1 STAU2 SUZ12P1 TAF6 TESK2 TIAM2 TMEM53 TMPRSS6 TRMT2B TUBA3C TXLNA UBE2NL USB1 WBP2 WDR19 XRCC2 ZNF408 ZNF652

Gene list: naltrexone-1363
